Gene set: CPC013 A549 6H-s1216-10.0
Species: Homo sapiens
Database: Enrichr library LINCS L1000 Chem Pert
Set type: genes differentially expressed after treatment with a drug or compound
Resource: https://clue.io/

Up-regulated or higher (64):
ADAM3A, ADGRB1, ADO, APOC4, APOE, AQP4, ASGR2, ASS1, ATP5PO, ATP6V0C, BAHD1, BCKDHB, BEGAIN, BEND5, BRCA2, C2orf68, CACNA1C, CBLB, CCL17, CD47, CD55, CDC14A, CDK10, CEND1, CIB2,
CLASP2, CPNE6, DEXI, DNAH3, DNAJC6, DPT, ECEL1, ELK1, ELP4, FRS2, GABRP, GGA1, GZMK, HMGN2, ITGAE, ITIH3, KAZN, MAN2B1, MSX1, NFIL3, NOP14-AS1, NOS2, NPHS1, NPHS2, PCK2,
PCLAF, PPP1R7, PROM1, PTGDR, RAB27A, RAE1, RC3H2, RETREG2, RIPOR1, SEC22B, SMAD3, TOP2A, ZNF512B, ZNF821

Down-regulated or lower (99):
SH3BP5 AMACR MMP1 KIF14 AMDHD2 OXA1L OR2W1 CLN8 ATP13A3 JTB CXCR5 BAZ2A IGFBP1 ICAM1 KCNA6 PRKAR1A ABCC3 RAC2 APOF GTF2E2 HAVCR1 AUP1 FTCD CCKAR APLP2
CCNB2 C11orf71 PSMA7 ZNF440 NOSIP CSF3R AGPAT4 JPT2 SPR BHLHE40 DTNA BRF2 LSM14A NFKBIE PTPRA AGPAT3 GPHN ALOX5AP SNTB2 CPN2 AKAP13 ITGB5 ARID5B KLF9 EGFR
ADAM11 TMCO1 ADAM22 INAVA USP14 BNC2 WASHC5 ARSD DDX19A L1CAM DDX31 ACTL7A KAT6A NRG1 ATP2B3 ZNF586 TLE6 HADHA CCR9 SEC61A2 KLHL26 EDNRB BIRC3 RGS10 EML3
CRBN EED BUB1 COL10A1 CARMIL1 NNT QTGAL MYO10 CCND3 CENPC AKR1B1 ABCC8 JADE2 AURKA LIPA CAPRIN1 SMNDC1 TCF20 ARSL ADSL AQP1 PARD6B FDFT1 ARHGAP25
